Organism: Homo sapiens
Source: Harmonizome dataset CMAP Signatures of Differentially Expressed Genes for Small Molecules
Set type: small molecule perturbation
Association: gene-small molecule associations by differential expression of gene following small molecule perturbation
Measurement: gene expression by microarray

Increased expression (95):
ARHGAP24, TSC2, LOC157562, HEG1, GNA15, SPIB, NEDD4L, LOC399491, HAL, YIPF4, BEGAIN, PMFBP1, HPSE2, ITPR1, PIK3IP1, RUNX1, CRISPLD2, CPED1, BGN, KCNA5, RPLP2, GBP2, DST, SRF, ATG10,
SLC39A9, HOXA1, FUT7, CCNP, MAFF, MDM2, PLAG1, CA5B, PEAK1, ADD2, FLJ21369, KLHL18, ABCC3, ABHD8, CD79B, CLCN1, OR2B6, PODNL1, POF1B, GSTT4, TPPP, FCMR, ENTPD2, GSN, NRL,
DOCK3, GGA1, HFE, PTPN7, TGFB2, WNT8B, GPR161, STAT6, LEFTY2, BCAM, LTBP4, PPP2R5B, ATF3, CYP4F12, NAA80, GK3, PTGS2, LPIN1, SPTAN1, TIMP3, BEST2, BCL2, THEMIS2, ARTN, SAA3P,
RASSF1, LY9, S100A11, GNG7, EDN1, NPY6RP, MAP4K2, ETV1, RYR1, RTN2, ZFPL1, CXCL8, OBSL1, TNFSF10, EXOC6B, GRM7, HDAC6, DMRT1, CBLIF, CEP112

Decreased expression (99):
PLCD1, RLN1, HOXD11, NEUROD4, SCN1B, QSER1, H2BC4, PPP1R14D, SLC5A5, PIK3R2, PIGN, GRPR, HAO2, KIR2DS1, TAOK1, CUL9, DNMT3A, HERC3, LIN7A, XYLT1, INPP5J, QPCTL, TGFBR3, LINC00115, PDE12,
NPTX1, NKX3-2, SLC3A1, GMPR, ABHD14A, WNT16, KCNF1, TRMT9B, OLFML2A, WDR76, THRAP3, AUTS2, GABRR2, GSTCD, CD79A, PLD2, BHLHE41, H2AC14, RPL10L, POMT2, FAM30A, PDE6C, RAB40AL, TM6SF1, RFXAP,
PAIP2B, HS3ST3A1, COPZ2, TRAIP, PCDH12, CRMP1, RAD54L2, BMP10, ZDHHC11, KYAT1, TAB1, NDUFAF5, MMP2, NOL12, STEEP1, AMPH, GIT1, ADGRE5, STAG3L4, PCDHA6, BTF3P12, ERN2, HLA-J, EHMT1, HOXA4,
ARHGEF17, ADAM23, GPR21, LHX1, ZNF747, RFPL1S, C1orf159, PICK1, FARP2, ATP8B2, LY6G6C, RAB3A, NME5, CRYGC, VEGFB, EGLN3, NT5M, PDK4, KIF13A, SLC67A1-AS, AGMAT, FKBP1B, STIM1, HERC6

Gene list: podophyllotoxin-6103
